Organism: Homo sapiens
Source: Enrichr library LINCS L1000 Chem Pert
Set type: genes differentially expressed after treatment with a drug or compound
Resource: https://clue.io/

Up-regulated or higher (76):
- ACTL7A (actin like 7A)
- ADRA2A (adrenoceptor alpha 2A)
- AFF1 (ALF transcription elongation factor 1)
- ALDH18A1 (aldehyde dehydrogenase 18 family member A1)
- ALDH6A1 (aldehyde dehydrogenase 6 family member A1)
- ALDH7A1 (aldehyde dehydrogenase 7 family member A1)
- ANKRD12 (ankyrin repeat domain 12)
- ANO10 (anoctamin 10)
- AP2B1 (adaptor related protein complex 2 subunit beta 1)
- APOA1 (apolipoprotein A1)
- APOE (apolipoprotein E)
- ASF1B (anti-silencing function 1B histone chaperone)
- ASTN1 (astrotactin 1)
- ATP11A (ATPase phospholipid transporting 11A)
- ATP2A3 (ATPase sarcoplasmic/endoplasmic reticulum Ca2+ transporting 3)
- ATP5F1D (ATP synthase F1 subunit delta)
- BAZ2A (bromodomain adjacent to zinc finger domain 2A)
- BBIP1 (BBSome interacting protein 1)
- BMP3 (bone morphogenetic protein 3)
- CA14 (carbonic anhydrase 14)
- CALHM2 (calcium homeostasis modulator family member 2)
- CALY (calcyon neuron specific vesicular protein)
- CAPN9 (calpain 9)
- CD74 (CD74 molecule)
- CDC14A (cell division cycle 14A)
- CEP68 (centrosomal protein 68)
- CERS4 (ceramide synthase 4)
- CLU (clusterin)
- CNPPD1 (cyclin Pas1/PHO80 domain containing 1)
- COX7C (cytochrome c oxidase subunit 7C)
- CPS1 (carbamoyl-phosphate synthase 1)
- CRYZ (crystallin zeta)
- CTRL (chymotrypsin like)
- DCAF11 (DDB1 and CUL4 associated factor 11)
- DCAKD (dephospho-CoA kinase domain containing)
- DNAJC6 (DnaJ heat shock protein family (Hsp40) member C6)
- DUSP3 (dual specificity phosphatase 3)
- EPRS1 (glutamyl-prolyl-tRNA synthetase 1)
- EPS8 (EGFR pathway substrate 8, signaling adaptor)
- ERBB2 (erb-b2 receptor tyrosine kinase 2)
- FAM182B (family with sequence similarity 182 member B)
- FBXW4P1 (F-box and WD repeat domain containing 4 pseudogene 1)
- FOLH1 (folate hydrolase 1)
- FSHB (follicle stimulating hormone subunit beta)
- GABRG2 (gamma-aminobutyric acid type A receptor subunit gamma2)
- GABRP (gamma-aminobutyric acid type A receptor subunit pi)
- GREM2 (gremlin 2, DAN family BMP antagonist)
- GYS1 (glycogen synthase 1)
- HNRNPA3 (heterogeneous nuclear ribonucleoprotein A3)
- HTR5A (5-hydroxytryptamine receptor 5A)
- IKBKB (inhibitor of nuclear factor kappa B kinase subunit beta)
- IL1B (interleukin 1 beta)
- IMP4 (IMP U3 small nucleolar ribonucleoprotein 4)
- JPT2 (Jupiter microtubule associated homolog 2)
- KIFBP (kinesin family binding protein)
- MBTPS1 (membrane bound transcription factor peptidase, site 1)
- MLLT11 (MLLT11 transcription factor 7 cofactor)
- MVB12B (multivesicular body subunit 12B)
- NOP14-AS1 (NOP14 antisense RNA 1)
- NR1H2 (nuclear receptor subfamily 1 group H member 2)
- NRF1 (nuclear respiratory factor 1)
- P2RY14 (purinergic receptor P2Y14)
- PRPH (peripherin)
- RBCK1 (RANBP2-type and C3HC4-type zinc finger containing 1)
- REX1BD (required for excision 1-B domain containing)
- SATB1 (SATB homeobox 1)
- SUGCT (succinyl-CoA:glutarate-CoA transferase)
- TALDO1 (transaldolase 1)
- TANC2 (tetratricopeptide repeat, ankyrin repeat and coiled-coil containing 2)
- TGFBR2 (transforming growth factor beta receptor 2)
- TOP2A (DNA topoisomerase II alpha)
- WSB1 (WD repeat and SOCS box containing 1)
- XBP1 (X-box binding protein 1)
- ZNF589 (zinc finger protein 589)
- ZNF83 (zinc finger protein 83)
- ZNF862 (zinc finger protein 862)

Down-regulated or lower (56):
ADD1, AMZ2, DKC1, HTR3A, TLR5, GPR25, BUB1, CCDC30, RAP2A, EGLN1, ALDOA, ATP5MJ, CPNE1, RPN1, FBN1, APEH, GART, DSG2, GABRQ, ATXN1, LMX1B, OXCT1, CNIH1, AMT, GINS2,
EPHA4, NOTCH1, LRP3, NPR1, SMNDC1, FKBP4, AJAP1, ITGB5, ARFIP1, HMGCR, CLN5, LRFN4, ASB1, CBFA2T2, LINC00652, PLEKHH3, IL1R1, IL17RC, TENT4A, CUL9, CTTN, BAD, OGFRL1, LARP1, DLEC1,
HROB, APOE, TIMM9, HMBS, ALMS1, STAT5B

Gene list: CPC011 VCAP 24H-methotrexate-10.0
